Organism: Homo sapiens
Source: Enrichr library LINCS L1000 Chem Pert Consensus Sigs
Set type: genes differentially expressed after treatment with a drug or compound
Resource: https://maayanlab.cloud/sigcom-lincs/#/Download

Up-regulated or higher (248):
A2M, ABCD3, ACVR1, ADAM9, ADIRF, AHSG, AHSP, AK4, AKAP1, AKR7A2, ALB, ALDH18A1, ALDH5A1, AMBP, ANG, APOA1, APOB, APOC2, APOC3, APOH, APOM, ARHGEF3, ASAP2, ASGR1, ASRGL1,
ASXL2, AZU1, BCAM, BCAS1, BCL2L1, BEX1, BID, C3AR1, C5, CAMK2N1, CCK, CCL2, CCL20, CCL4, CCL8, CCNB2, CCR5, CDHR2, CDR2L, CERK, CFD, CHGA, CHMP4A, CHST15, CHST2,
CLDN1, CLDN10, CLEC2B, COL18A1, COL3A1, COL5A2, COMP, CPB2, CPS1, CPT1A, CRABP2, CUEDC1, CXADR, CXCL5, CYB561, DIPK1A, DIRAS3, DLK1, DPP4, DRAM1, DUSP9, EFNA1, EIF5A, EIF5B, ELANE,
ENPP4, EPCAM, ESM1, ESR1, ETNK1, ETV1, EXOSC4, F12, F2, F5, FABP5, FAM169A, FASTKD5, FGFR3, FHL2, FKBP1B, FST, GADD45GIP1, GASK1B, GATM, GJA1, GLG1, GMDS, GNLY, GOLGA8A,
GOLGA8H, GOLM1, GTPBP8, GZMA, GZMB, HGD, HLA-DQA1, HMG20B, HOPX, HPD, ICAM1, IFNG, IFNGR2, IFRD2, IL17RB, IL1B, IL1R1, IL1RN, ISG15, ISOC1, ITIH2, JAG1, KANK1, KCNF1, KDELR3,
KLHL23, KRT14, KRT16, KRT6A, KRT6B, LEPROT, LGR4, LIMS1, LYRM4, LYZ, MAN2B1, MBP, METRN, MRPL19, MRPL58, MRPS12, MRPS16, MT1E, MT1F, MT1G, MT1H, MT1HL1, MT1X, MT2A, MTTP,
MUC16, MYCN, NACC2, NDUFA8, NDUFB5, NFKBIB, NMU, NOX4, NR2F6, NRXN2, NT5E, NUP85, OLFM1, PAH, PAK1IP1, PALM, PCLAF, PCSK1N, PDE1A, PDGFC, PEG3, PERP, PFAS, PHLDA1, PLAAT1,
PLLP, PLP2, PLSCR1, PPP1R16B, PRKCI, PTPRK, PTX3, RASSF2, RGS10, ROBO1, RRM2, S100A14, SAP30, SCG2, SCG3, SCGB1D2, SCGB2A1, SCGB2A2, SDHAF3, SEC24D, SERPINA1, SERPINA3, SETD5, SGPL1, SH3YL1,
SHB, SIGMAR1, SLC1A1, SLC2A5, SLC35E3, SLC39A14, SLC7A1, SMAD1, SMARCA1, SMCO4, SOBP, SPATA2L, SPON1, STAR, TACSTD2, TANK, TATDN2, TES, TF, TFF1, TFPI2, THBS1, THBS2, TJP3, TM4SF1,
TM4SF5, TMED7, TMEM165, TNFAIP6, TOM1L1, TP53, TRIM22, TSR1, TUBB6, TXNDC9, UBAP2, UBQLN2, VAMP8, VKORC1, XCL1, XPNPEP1, YIF1A, ZBED2, ZHX2, ZMAT3, ZMYM2, ZNF415, ZNF544

Down-regulated or lower (246):
ABCB6, ACAT1, ACP5, ACTC1, ADAMTS1, ADAMTSL3, ADH1B, ADIPOQ, AGR2, AKR1B1, AKR1C1, AKR1C2, AKR1C3, AKT3, ALDH1A2, ALDH2, ALOX15B, AMACR, AMOTL2, AMPD1, AP1S2, APOD, APOLD1, ARHGAP32, ARHGEF10,
ATF3, ATG4A, ATP10B, ATP6V1D, ATP8A1, AUTS2, BCAS3, BTG1, C1S, CAPN3, CASK, CASP1, CCL21, CD163, CD200, CD59, CDA, CDC25B, CDC42EP3, CDC42SE1, CDH17, CDHR1, CDK5R1, CDV3, CEACAM5,
CEACAM6, CEACAM7, CELF2, CLCA4, CLIC4, CNPY3, CNTNAP2, COCH, COL1A1, COMMD10, CRELD2, CRISP3, CST1, CTSK, CTSS, CTSZ, CXCL13, CXCL14, CYBB, DAB2, DACH1, DCT, DLD, DLST, DMBT1,
DNAJB9, DNAJC7, DST, DUSP5, EDNRB, EED, EFNA5, ELOVL5, ENO2, EPB41L2, EPHB2, FAR2, FGF13, FGF9, FGL2, FMO2, FN1, FOXD1, FXYD1, FXYD5, G6PD, GAS1, GEM, GHR, GNMT,
GPX3, GSTA4, GYPC, HAS2, HBP1, HOXB6, HOXB7, HPGD, HSP90AA1, HSPB8, IDI1, IER5, IFT57, IGFBP6, IGSF3, IL13RA2, IRS2, IVNS1ABP, JCHAIN, KCNN2, KIAA0930, KIFAP3, KLF2, KLF4, KRT10,
LDHB, LEF1, LGR5, LPIN1, LPL, LPXN, LY75, MAGEA12, MAGEA3, MAGEA6, MAOA, MAP2K6, MARCKS, MFAP2, MMP7, MRPL9, MS4A1, MS4A6A, MSL1, MSRB2, MUC4, MYCBP, MYLIP, MYO1B, MYOT,
NAMPT, NAV2, NCF2, NCK1, NEBL, NNMT, NOX1, NPIPB3, NR4A1, NRCAM, NRN1, NVL, OPN3, OSER1, PARP2, PCOLCE, PCP4, PDLIM3, PDZRN3, PGGHG, PHYH, PIP, PLA2G2A, PLCB1, PLCB4,
PLIN1, PLTP, PRKAR2B, PROM1, PRPF18, PRPS1, PRRX1, PSAP, PSMB9, PTGER4, PTGS2, PTPRO, RASA4, REEP1, REG1B, RERE, RHBDF1, RHOBTB3, RHOH, RNF125, RRAGD, S100A9, SCGB1A1, SDCBP, SELENBP1,
SELL, SEMA3C, SERHL2, SETBP1, SLC19A2, SLC26A3, SLCO2A1, SLIT2, SPRY2, SRP72, SRPX, SRSF5, SSX1, STUB1, STXBP1, SVIL, TBC1D4, TGFBI, THBD, TIMP2, TIMP3, TKT, TLK2, TNC, TNFRSF17,
TNNC1, TNS2, TOMM34, TOPBP1, TPM4, TRAPPC3, TRMT2B, TRPA1, TSC2, TTN, TWIST1, UBR4, UCHL1, VIM, WAC, WASHC5, WDR45, WDTC1, WWC3, YME1L1, ZBTB18

Gene list: Imipenem
